Organism: Homo sapiens
Source: Enrichr library LINCS L1000 Chem Pert
Set type: genes differentially expressed after treatment with a drug or compound
Resource: https://clue.io/

Up-regulated or higher (53):
C1orf159, BTF3P11, DUSP7, ABI2, DNM2, IL21R, IL16, NAXD, NOX1, GATA3, NMT1, ZWILCH, AP1M2, BAG3, DIMT1, SPATA6, CLPX, CLN3, BATF, HEMK1, CEBPB, FPGS, TBC1D1, ETHE1, GNAT1,
CAPZA2, GPR22, ZWINT, BBIP1, KRT5, FZD9, METTL4, FAM30A, KCND3, CBFA2T2, EP300, CD81, TLE6, KCNQ2, L1CAM, NOC2L, DLGAP4, CACNA1G, ANKRD12, CTRB2, CDHR1, THG1L, PTMA, DSTNP2, EDEM2,
LOC100170939, ICOS, TCTN3

Down-regulated or lower (61):
ALDH6A1 ANK2 APBA1 APOOL ARHGAP19 ARHGAP22 ARIH1 ASAH1 BABAM2 BMP10 C1orf35 C22orf31 CALU CAV1 CCDC15 CCDC25 CCNB1 CD7 CDK10 CH25H CHMP2B CLDN15 COA3 COL2A1 COL8A1
CTBS CTNNA1 CYP51A1 DAP DHRS2 DMWD DRAM1 DYNLL1 ECEL1 EIF4A1 FMO2 FTSJ1 FUBP1 FUT9 GPR31 H4C4 HEATR1 IL13RA1 IPO9 KAT7 KCNQ3 KHDRBS3 KLHL22 MTCL1 MTHFD2
NPR2 NTRK2 NUBP1 PMS2P3 PODNL1 PRY SLC14A2 SPDL1 SUB1 YME1L1 YWHAB

Set: CPC013 A549 24H-BRD-K05520923-10.0
